# CPC010 HCC515 6H-BRD-K28916077-10.0

Organism: Homo sapiens
Source: Enrichr library LINCS L1000 Chem Pert
Set type: genes differentially expressed after treatment with a drug or compound
Resource: https://clue.io/

Up-regulated or higher (96):
FGF5 ALDH18A1 HNRNPM ARID5B PHKB HOMER2 HNF4G CDHR1 SYNGR3 LYRM1 GNA11 FOXC2 KIF2C DDX28 NPR2 CREB3L1 MAIP1 CHMP1B HSD17B11 C5 RAP1GAP CTNS HERC6 RRP1B PAX4
ATXN10 ZNHIT1 SYK HLF CD244 BAHCC1 AKR1B1 APOE HLTF HNRNPDL ALDOB PTK2B ZNRF4 ZPBP CDADC1 NPC1 CLDN7 ABCF2 HSPH1 ABCA1 ATG9A CCDC25 TMCO1 UBQLN2 JPT2
EPB41L2 CERS4 ZNF93 ZSCAN12 ATXN2L DKK3 DECR1 ACTL8 GABRB3 ZRSR2 ADAM11 MVB12B ZP2 ATP11A CACNG4 DMWD INSL4 ERLIN1 BAP1 HNRNPAB HEMK1 CLN8 BARX1 DHRS7 EIF2S2
CASP1 HEBP1 FBXL12 ANXA2P1 ERAP1 CCL25 CEP76 RAD51C ACTG1 SH3BP5 CACNG5 CPD HEY1 EMC7 CCR9 PLCE1 ZNF839 IGHM DICER1 ACTL7B EPHA3

Down-regulated or lower (54):
- AGGF1 (angiogenic factor with G-patch and FHA domains 1)
- APOOL (apolipoprotein O like)
- ARHGAP35 (Rho GTPase activating protein 35)
- ASB1 (ankyrin repeat and SOCS box containing 1)
- ASMT (acetylserotonin O-methyltransferase)
- AURKA (aurora kinase A)
- BLOC1S1 (biogenesis of lysosomal organelles complex 1 subunit 1)
- BMAL1 (basic helix-loop-helix ARNT like 1)
- CD164 (CD164 molecule)
- CLPP (caseinolytic mitochondrial matrix peptidase proteolytic subunit)
- COPS7B (COP9 signalosome subunit 7B)
- COPS8 (COP9 signalosome subunit 8)
- COX7A2 (cytochrome c oxidase subunit 7A2)
- COX7B (cytochrome c oxidase subunit 7B)
- CTSD (cathepsin D)
- DKFZP434A062 (uncharacterized LOC26102)
- DNAH3 (dynein axonemal heavy chain 3)
- DSN1 (DSN1 component of MIS12 kinetochore complex)
- DSP (desmoplakin)
- DTNB (dystrobrevin beta)
- ECPAS (Ecm29 proteasome adaptor and scaffold)
- EID1 (EP300 interacting inhibitor of differentiation 1)
- ELK4 (ETS transcription factor ELK4)
- GALE (UDP-galactose-4-epimerase)
- GDF3 (growth differentiation factor 3)
- GFPT1 (glutamine--fructose-6-phosphate transaminase 1)
- GID8 (GID complex subunit 8 homolog)
- GPD2 (glycerol-3-phosphate dehydrogenase 2)
- GUSBP11 (GUSB pseudogene 11)
- HBS1L (HBS1 like translational GTPase)
- HESX1 (HESX homeobox 1)
- IFI44L (interferon induced protein 44 like)
- IL27RA (interleukin 27 receptor subunit alpha)
- KIAA0319L (KIAA0319 like)
- KIF18B (kinesin family member 18B)
- KIF3B (kinesin family member 3B)
- KRT5 (keratin 5)
- L1CAM (L1 cell adhesion molecule)
- NCK2 (NCK adaptor protein 2)
- NR0B2 (nuclear receptor subfamily 0 group B member 2)
- NRSN2 (neurensin 2)
- NRTN (neurturin)
- NTRK2 (neurotrophic receptor tyrosine kinase 2)
- PHC1 (polyhomeotic homolog 1)
- PIGF (phosphatidylinositol glycan anchor biosynthesis class F)
- PRKCI (protein kinase C iota)
- PSORS1C2 (psoriasis susceptibility 1 candidate 2)
- RECK (reversion inducing cysteine rich protein with kazal motifs)
- SKP1 (S-phase kinase associated protein 1)
- STAT5B (signal transducer and activator of transcription 5B)
- VCL (vinculin)
- ZNF274 (zinc finger protein 274)
- ZNF821 (zinc finger protein 821)
- ZNF83 (zinc finger protein 83)
